Set: A-CA-04-2009(H1N1)MA_Day1_22532695_GSE36328
Species: Homo sapiens
Database: Harmonizome dataset GEO Signatures of Differentially Expressed Genes for Viral Infections
Study: GSE36328
Link: http://www.ncbi.nlm.nih.gov/geo/query/acc.cgi?acc=GSE36328
Set type: virus perturbation
Association: gene-virus associations by differential expression of gene following viral infection
Measurement: gene expression by microarray

Increased expression (300):
ZC3HAV1, IFI16, NLGN2, FGL2, IFIT1B, FBXO32, CHRNA7, ANK1, LYVE1, CSF1, RAMP3, MBOAT1, NFIL3, ZBP1, EPHA2, ISG15, HPX, RIGI, GDA, BMP2, CASP4, CD69, TIMP1, PIK3AP1, EGR2,
SDC4, EGFR, FAM241A, S100A9, GBP2, TMEM171, SAA1, XRN1, TRIM69, CSRNP1, OAS3, FFAR2, LRRC10, MLKL, PSTPIP1, CCL4, LPL, CCL2, ISG20, ATF3, OSM, DAXX, GIMAP1-GIMAP5, GALNT1, ADAMTS4,
CCRL2, EDEM1, PNP, AIF1, APOD, CSF3, THEMIS2, GNB4, IL6, PSMB8, IL1B, OASL, BTK, MARCKSL1, PLAC8, ITPKC, PRKCQ, EPB41, NMI, SLC41A1, CTPS1, CCL13, TUT4, ACVR1C, CD44,
SMOX, HAS1, ZDHHC5, FEM1C, LITAF, TNIP2, ASB4, RIPK3, TREM1, RND1, IFITM3, IFIT2, LGALS3BP, HCLS1, SELP, IL1R2, SIRPB1, MXD1, TOR1AIP1, KRT28, SLC2A6, SOCS1, ETV6, LGALS8, MAJIN,
USP38, IRF9, CLEC4E, MSR1, GDF15, EVI2A, MS4A6A, ST3GAL1, PLA1A, MYL1, RTP4, ACOD1, ZC3H10, HNRNPD, HEMK2, PCSK2, PLA2G10, SGPL1, SPHK1, APOL6, BTBD17, KCNT1, OLFM4, USP18, CSF2,
SLFN13, DBNL, CD177, PDE2A, DUSP2, TLR2, GPR15, KLK3, SLPI, IRAK3, IFNG, SLC10A6, CDKL3, NCF4, PRPS1, CPNE2, MAD2L2, IGF1, SAG, TAF4B, FNDC3A, USP12, NOL12, CALCB, TNFRSF14,
TTC39B, IFIT3, CFP, SYCP2, MPEG1, ADAM8, C21orf91, CCNY, LRP8, TRAFD1, IL10, LRTM1, TNF, EDN2, XRN2, VCAN, MMP3, NLRP6, ARRDC4, LILRB3, TDRD7, PGF, ARID5A, IRF7, FTH1,
ADM, TBC1D1, GBP5, CORIN, OVGP1, TRIB3, CD14, KCNH1, P2RY14, ANKRD23, RSAD2, FOS, GNA13, TREX1, UPP1, FKBP5, STAT1, FZD4, HPD, NFKBIA, TNFSF14, KCNE4, SOD2, BEAN1, CFLAR,
RRP12, CCL17, BCL3, PIWIL4, IL1RN, SLC28A2, HSH2D, ANKRD2, SERPINA3, FMNL2, ZUP1, SLAMF8, SYT12, MBP, ARTN, KPNA3, LY6E, IFITM2, RGS20, OR2V1, TMEM37, TOX4, ZFHX4, SELL, RETREG1,
MSTN, NAMPT, PSME1, TNFAIP6, TMOD4, SCML4, SPMAP1, SYT1, HLA-F, IDO1, CA13, TGM2, GBP7, GSDME, CFB, CRISPLD2, IFI44, TMEM184B, AFP, TM4SF5, LAG3, NMRK2, FABP4, GFPT2, PTP4A1,
IFIT1, AZI2, OSMR, CCL11, CHD9, EHD3, CREM, PLK3, SLC39A8, TRIM25, TSC22D3, IPCEF1, PDSS1, NT5C3A, GPR84, TENT2, CASP1, METTL22, IL22, TRIM26, RBM3, PGD, IFIH1, TMEM140, RAB27A,
AMPD1, ZNF516, KAT2B, SLC7A3, CYP2C8, GYPC, GPR141, OR5D16, AMBP, SHISA5, SLFN12L, IL1A, PTPN1, ZNFX1, LILRB4, ART3, CXCL6, CLU, SCARB2, SFRP1, CLEC5A, TOR1AIP2, GBP4, FAM107A, GTPBP4

Decreased expression (300):
MECOM, C17orf58, PRKACA, CPT1A, TM4SF1, SHROOM4, MPPED2, FMO3, CAV2, LRRC56, GNG8, MAMDC2, IL17RE, CYP2F1, MKI67, MRPL14, SLC30A9, RAB6B, TMED4, COL16A1, ELAPOR1, SHROOM1, SLC25A10, MMP24, SKIDA1,
CNTLN, QSER1, PLXNA4, CHORDC1, KIF20A, EPHA4, HDAC2, MYH10, PDGFA, C1orf210, CSPP1, SIAE, GSG1L, RHBDL1, OAZ2, CFAP141, SLF2, GNA14, SEPHS1, SLC16A11, ACVR1, GCGR, DRC12, RLIG1, OLIG1,
PON3, SEC14L3, MSL1, MATCAP1, HSBP1, CAVIN1, VAT1, SFTPA1, TIE1, GET4, MAP3K13, RC3H1, GABRA3, MGLL, GNA11, LHPP, ACAA2, ITGA8, VPS53, SCGB1A1, TOPBP1, PEBP1, RPS7, RHOD, APLF,
SMARCA2, ETV5, SLC38A5, GOLM1, RARB, EMC1, SLC5A6, FBH1, ERBB3, ANTXR1, PBX3, PAIP2, DRC11, THSD1, NKD2, PAQR4, CYP4F8, BCAS3, ATP8A1, NFIC, FMNL3, KAZALD1, C5, SCGB3A2, CCNH,
SYN2, MCCC2, BAMBI, METTL23, TMEM45B, OSBPL3, ATP6V1C2, PDK1, RNF5, TIMP2, PPP2R2C, GPR155, KCNE3, PIGB, PRRG1, TSPAN7, KIF1B, FMO2, ZNF827, ZNF354A, TMEM218, PRKG2, TUBB, SIX1, IDS,
CTNNAL1, EPHA7, TERF2IP, HSD3B7, ZNF385B, DGKG, SPARCL1, PCDHAC2, CHST10, ZNF322, SEMA3B, SPAG16, LFNG, CHADL, RPL8, RGS3, CD82, DOCK1, NAXE, GMNN, RAB1B, FLYWCH2, RIPPLY3, UPK2, RDM1,
VPS28, XPO7, NANP, GALNT4, TBC1D30, MANBA, POLK, IREB2, ARHGEF11, STK25, SERTAD4, TSPAN2, WEE1, ZNF704, NDUFB8, POLR2E, FUT2, KIAA0586, FAM167B, LILRA5, TADA2A, CHRDL1, DIP2A, RASGEF1A, GPHN,
TRAPPC9, NRP1, KCTD1, IQCE, DNAJC1, MACO1, SELENOH, PHTF1, ANGEL2, RMND5A, PPP6C, CNNM3, ZNF180, MUC5B, TEKTIP1, CRYAB, TEKT5, SMTNL2, PLEKHG5, SCARF1, NR2F6, MAPRE3, ADAM18, CDR2L, FAM161A,
NSDHL, SEC14L2, MGAT3, DENND4C, LRRC28, IL11RA, MEGF8, TMEM41A, GRP, RPRM, DGCR2, ELFN1, MYO5C, CENPV, PPP1R9A, VAMP8, RIC8B, SLC34A2, RSPH3, EDF1, NSUN4, ZNF251, ZMAT1, PTPDC1, FAT3,
WFDC2, GAMT, GID4, NIF3L1, RPS8, PREP, SRPK2, FAM120A, LPCAT1, DHDH, NUDT12, SACM1L, MAGIX, TDRD3, MAPKAP1, PDXK, ALAS1, C19orf53, LRP2, MPP4, MIS12, LRRN3, ZHX1, RO60, RPS19,
DEAF1, GLT8D1, HPCAL4, FBXL19, NTF3, EPB41L4B, CLDN15, WDSUB1, PLLP, NPY1R, TTC12, DIXDC1, QNG1, GPT, DZIP1L, CADM2, ACSM1, OSTM1, ING2, LYPLAL1, PCNP, PPP2R2B, GLIS2, RIMKLA, SOX18,
FAM76A, CDKL2, HSPA8, RNF150, HADH, RASGRF2, NAT8B, SRR, OSBPL5, RSU1, ADGRL1, ENTPD8, B3GNT4, ISCA1, EMB, SLC13A4, POGLUT1, WWC1, SCGB3A1, RPL10, MORC4, SMARCC2, AGPAT4, NDST1, BBOF1
